# EPZ004777 56962336 human GSE29828 sample 2650

Organism: Homo sapiens
Source: Enrichr library Drug Perturbations from GEO
Set type: genes differentially expressed after treatment with a drug or compound
Resource: http://www.ncbi.nlm.nih.gov/geo/

Up-regulated or higher (224):
ACAA1 ACADVL ADA AMY1A APOC2 ARHGEF18 ATP5MC2 AZU1 B2M BASP1 BEX1 BIK BLVRB BRI3BP C12orf57 CACNA2D3 CCNI CCR2 CD302 CD37 CD74 CDIPT CDK5RAP3 CEBPA CES1
CFD CFP CHI3L1 CLEC11A COMMD6 CREG1 CSF1R CST3 CSTA CTSG CXCR4 CYP1B1 DCAF6 DCANP1 DTX4 EEF1A1P9 EEF1B2 EEF1D EEF1G EEF2 EIF3D EIF3E EIF3F EIF3G EIF3H
EIF3K EIF3L EIF4A2 ELANE EPB41L4A-AS1 ERCC1 ERP29 EXOC3 F13A1 FAU FCGRT FGL2 FLNA FTH1 FTH1P5 FTL GABARAP GAS5 GNG10 GPR160 GRN GSTP1 H2BC12 H3P6 HADHB
HCST HERC2P9 HEXB HINT1 HLA-A HLA-B HLA-C HLA-DMA HLA-DPA1 HLA-DRA HLA-DRB1 HLA-DRB5 HLA-J HSD17B11 IGF1 IGFLR1 IRX3 ITM2B ITM2C KLF10 LAMP5 LAPTM4A LAPTM5 LY75 LY86
LYZ MAN2B1 MFSD1 MRFAP1 MS4A3 MS4A6A MT-ND4 MYO1F MYO1G NAP1L1 NBPF14 NCOA4 NDUFB5 NOP53 NPIPB5 NSA2 P2RY8 PABPC3 PDLIM1 PFDN5 PGLS PI4KAP1 PKD1P1 PLAC8 POLD4
PPT1 PRTN3 PSAP PTRHD1 QARS RABAC1 RACK1 RNASET2 RPL10 RPL10A RPL11 RPL12 RPL13 RPL14 RPL15 RPL17 RPL18 RPL19 RPL21 RPL22 RPL22L1 RPL23 RPL24 RPL26 RPL27
RPL28 RPL29 RPL3 RPL30 RPL31 RPL32 RPL34 RPL35 RPL36 RPL36A RPL37 RPL39 RPL4 RPL5 RPL6 RPL7A RPL9 RPLP0 RPLP0P6 RPLP1 RPS12 RPS13 RPS14P3 RPS16 RPS17
RPS20 RPS21 RPS25 RPS26 RPS27 RPS28 RPS29 RPS3 RPS3A RPS4X RPS4Y1 RPS8 RPS9 RPSA RSRP1 S100A4 SAMHD1 SERPINF1 SH3BGRL SLC25A6 SNHG19 SNHG32 SNHG6 SNHG8 SSR4
STAR TENT5A TGFBI TIMP1 TMEM14C TMSB10 TNFSF13B TOMM7 TPT1 TRIM73 TRPM4 TUBA1A TXNIP TYROBP UBA52 UFC1 VIM VKORC1 VPS28 VPS51 WASH2P WASH3P ZBTB33 ZFAS1

Down-regulated or lower (376):
KPNA2, SLBP, GOLGA8H, UBA2, ESYT2, RAD21, SLC38A2, PSMD14, SLIRP, NOP56, UGCG, CALM2, UQCRC1, PSMB3, C1QBP, XPOT, HNRNPA2B1, HMMR, EIF5A, NUCLEOLIN, ERH, ACTB, DKC1, RPL7L1, ELOC,
HSP90AB1, PPP1CC, UQCRQ, FCGR1CP, SNRPB, SETP4, MSMO1, BAX, MCM4, GBE1, THOC3, ATP5MF, NDUFAB1, TYMS, UFD1, MT-ATP6, GMNN, VASP, ATP5PB, LCP1, ADGRE5, KCNN2, BOLA2, MAD2L1, TXN,
MTHFD1, GNG5, TRA2B, CKS1B, UBL5, PHB2, ZNG1A, HNRNPAB, DHX15, PSME2, MRPL33, TMBIM6, CCT3, HMGB1, SNRPD2, ATP5MK, MCM5, HNRNPK, MCM2, RAB27A, FEN1, PYGL, TAGLN2, TMEM167A, LGALS1,
FCGR1BP, LDHA, ILF2, MIR155HG, PPP1CA, MCM3, PCNA, RILPL2, MRPL36, RAN, GINS1, NUDT5, PSMA1, CDK1, PPIA, EMG1, SUB1, PSMA4, NME1-NME2, JUND, NOP58, HNRNPR, CCND3, PLP2, PFDN2,
DBI, PAICS, SLC25A5, YBX1, CDKN3, PTMA, CDC20, NDUFV2, PFN1, CEBPB, ANP32E, TXNDC5, PARK7, EXOSC8, RRM2, STT3A, GMFG, NOP10, BUB1B, MIF, NUCKS1, ANP32B, HMGN2, SNRPF, TIMM10,
PDIA6, GON7, RRM1, SMYD3, DEK, UBE2N, UNG, MT-CO2, HERPUD1, H2AZ1, YARS1, DPM1, CDC42EP3, TUBB, ITGAL, SNRPD3, CHMP2A, NAA38, EIF4A1, DDX5, CHCHD2, ACTL6A, MACROH2A1, RNASEH2A, RFC4,
LMO2, SCD, VDAC1, IER2, PTTG1, RHOA, SRSF2, PSMC3, UBE2C, ALDOA, HNRNPD, PTMAP5, ACAT2, ATP5F1B, LMNB1, INSIG1, PTGES3, TPX2, MCM7, SSB, RANBP1, POLR2E, MYC, HAT1, ZFR,
CCNB1, DUT, CYC1, TUBA1C, LBR, GARS1, CCT6A, CCL5, SRGN, TPI1, RPN1, TUBB4B, PPIB, GLO1, NDUFB3, SMC4, NDUFS2, MRPL3, SNRPG, DNAJA1, RUMY4, CFL1, SET, HNRNPC, PRC1,
PSMA6, UCHL3, ALOX12, CDCA7L, CCNA2, NME1, ACSL1, GPI, EIF2S2, MICOS10, SINHCAF, MRPS28, CAP1, GAPDH, BOLA3, TUBA1B, PRDX1, DAD1, MORF4, PSMD8, SLC7A5, UBE2M, SUSD1, SKA2, SNRPD1,
SLC25A3, UQCRH, NHP2, DDX39A, PSMB6, BZW1, ZWINT, UCK2, SRP9, GTF3C6, PGK1, HSP90AA1, SPCS2P4, LDHB, TCP1, NUP37, FDFT1, ATF4, LOC100505937, COX6C, SNHG16, PRMT1, HSPA4, YWHAQ, FABP5,
CCT8, TUBB6, GHITM, UBE2E1, HSPE1, RBX1, CDK4, HNRNPDL, CDC123, CLIC1, PPIF, SEM1, SUMO2, POMP, ETFA, PGAM1, TARP, SOD1, DDIT4, HSPA8, CCT4, DCXR, XBP1, CHSY1, SRSF9,
ATP5PF, IMP3, CYCS, SRSF1, RPA3, LSM4, SERBP1, MSN, MORF4L1, CCT7, SEC61G, TMSB4X, TFRC, HMGCR, ALYREF, SQLE, HSPA5, MMADHC, AARS1, TRMT112, ENO1, ACTR2, PRELID1, CCT5, ACLY,
SNRNP25, FADS1, OAZ1, PTENP1, CKS2, EMP3, NUSAP1, SLC39A4, TMEM183BP, TOMM6, GLRX5, CSNK2B, DHCR24, HSPH1, CSE1L, HSPB1, PRKDC, MT-CO1, DDX21, UBE2S, ARHGDIB, COX5A, UBC, UBE2T, TOMM5,
MAPK6, CENPW, UQCRFS1, HNRNPF, CCNG1, MRPL13, NPM1, DNAJB11, HNRNPA3, PCLAF, MCM6, ANP32A, EMB, BEX3, MRPL51, MRPL18, IDI1, NONO, MIR1244-3, NDUFS5, BANF1, PTPN6, HSPA9, HMGB2, PSAT1,
YWHAE, CCT2, NDUFB9, YWHAG, FDPS, STIP1, CACYBP, EIF4EBP1, ATP5MC3, VRK1, RPL36AL, COX8A, UHRF1, SURF4, RPS27L, TMX1, HSPD1, IARS1, FLT3, ARL6IP1, PSMB1, TMED2, H3-3B, GOLPH3, MRPL17,
EIF4H

Study: GSE29828
